cinchocaine-1469
Homo sapiens, Harmonizome dataset CMAP Signatures of Differentially Expressed Genes for Small Molecules

Set type: small molecule perturbation
Association: gene-small molecule associations by differential expression of gene following small molecule perturbation
Measurement: gene expression by microarray

Increased expression (100):
CAMK2B, PPP2R5B, STAG3, CDC42, GK, TAOK1, GPATCH3, RPL10L, ZNF771, NUMA1, PTHLH, PARVA, TNFRSF25, TMC7, PTPRO, GMPR, ZNF180, MAN2A2, LHX1, SYMPK, EFNA5, ATOSB, NFKB2, SVIL, LRP6,
MMP25, IKZF1, SLC24A1, SH2D2A, NR2F1, AP2A2, TYRP1, MFN2, CBFA2T2, LDB3, LAX1, FBXL7, SPRY1, ERMAP, DNAI4, MYO7A, SLC22A4, SIGLEC6, FGFR1, SCAND2P, C3, WDR55, TNFRSF11B, ABCA2, HFE,
ENPP4, TUBA3C, TCHH, CHST8, ADTRP, MUL1, SLC17A4, PTPRS, CDC42BPA, GABRR2, NOCT, REM1, ZNF117, AKR1B1, POU2F2, PTPRF, TGM2, S100A13, PTCRA, ESR1, RPS14, TRAPPC9, RASAL1, LGALS9, FLT3,
IL1A, BHMT2, KIR2DL5A, GNG3, PYHIN1, OPA3, EPHA5, EPHB2, GPRC5D, TJAP1, PTGS1, PDE4DIP, TAPBP, GLE1, RAB11B, NRSN2, CLPS, GPR25, SAMD4A, IKBKB, LINC03124, RPL23AP32, SPDEF, DCAKD, BEX1

Decreased expression (99):
AACS, ABHD14A, ABLIM3, ACADS, ACVR2B, AFF4, ALKBH4, ALOX12P2, APOD, ARID3A, ARRB1, ATG4A, BAHD1, C1orf105, CAPG, CASP3, CBR3, CCNO, CINP, CSTA, CTDP1, DENND1A, DESI1, DGCR11, DUSP2,
DYRK3, ERCC4, FBXO22, FBXO46, FGD6, FKBP2, FKBP5, GDAP1, GLS2, GNG7, GPALPP1, GRTP1, GTF2F2, GUCY1B2, HCFC2, HIRA, HOXC11, IGFBP6, IL22, INAVA, ITPKB, KLHL36, LGALS3BP, LINC00339, METTL25B,
MRPL52, NOD1, NPIPB15, NUDT18, NUP62CL, ORAI3, OSMR, P2RY6, PCDHA6, PDK1, PIBF1, PLAC8, PLEKHO2, PLIN3, PMCH, PRELID3A, PRMT7, PRRG1, RNF111, RNF25, RP2, RPS21, RWDD2A, SEMA4D, SIX1,
SLC35C1, SMG9, SP140L, SPIDR, SRSF4, STARD3, STEEP1, SYNJ2BP, SYTL2, TCTN2, THRAP3, TLN1, TRAIP, TSLIG2, USP36, VEGFB, VPS9D1, WDCP, WFDC2, ZNF34, ZNF350, ZNF442, ZNF767P, ZSCAN31
